# MCF7 NAVITOCLAX 10NM 24H

Organism: Homo sapiens
Source: Enrichr library Sciplex Drug Perturbation Signatures 2025
Set type: genes differentially expressed after treatment with a drug or compound
Resource: https://jaspar.elixir.no/

Up-regulated or higher (499):
LRP1B, EP400, PKM, SMIM44, ZNF394, DHTKD1, CDC27, SNRNP70, RPS6KB1, USP32, ARHGAP24, EIF4G3, RALGPS2, WAPL, NR2F6, RANBP10, GPC6, TMX4, GLCCI1, APP, CS, KDM2A, PRELID1, RPL3, RIGI,
PRCC, SLC71A2, GIGYF2, SMCHD1, GON4L, USP15, GTF2H1, UGCG, NCAPG2, CLASP2, PA2G4, NUCB1, PPP6C, GANAB, CA2, LPIN1, PPP1R14B, TMEM64, AQR, EMP2, LOC112694756, H2AZ2, SULT2B1, MASTL, SPTBN2,
ACIN1, KTN1, UBE2D3, PCNX1, PIEZO1, NAV1, SORT1, ANAPC11, UBR5, CORO1B, RFC2, HSPH1, FBXW11, THSD4, AK1, BRI3BP, LSM4, GNAS, NDC1, WASL, VPS45, GFM1, RAB3D, INTS4, GLYR1,
DMXL2, EIF2AK2, SLC44A2, NCKAP1, KATNA1, YES1, WBP1L, CTSD, SLC35B2, AKT1S1, HACD2, TTC1, PLCH1, SMG5, GAN, RBM6, FIGN, TMCC1, UBR3, MTMR12, FBH1, MAP3K1, SLC6A14, PMEPA1, PREX1,
CDC42BPA, GSTM3, TSPAN13, RABEP1, RAD51B, INVS, GREB1L, PNPT1, RAB11FIP1, ABL2, TANC2, NDE1, TRIM37, CFAP161, AKAP8L, MAST4, SLC39A11, TMEM51, DNM2, ST14, MAGT1, SEC16A, OSBPL2, ZNF106, TXNRD1,
SSH2, TUBB4B, NSD2, NBEA, SLC38A2, PRKCA, ZFR, CELF1, PERP, PANK2, PRMT1, TUBA1C, USP34, KDM4B, ZBTB2, N4BP2L2, MACROH2A1, TOP2A, IGFBP5, PSMC2, DIDO1, PSMC3, GNGT1, GMDS, DPM2,
R3HDM2, FAM222B, KIF18B, FAM174B, MALRD1, RNF24, HUWE1, SIPA1L3, SRPK1, FUT8, ZNRF1, TINCR, CKAP5, RPS11, STK38, GAPVD1, THEM6, ANXA2, DCLRE1B, SMAD5, GRHL2, SULF2, CTNNA1, CPA6, VMP1,
SLC52A2, FAM107B, FRMD3, DCAF6, EMC10, XPR1, RABGAP1, SLC35E2B, DIAPH1, COMMD1, KRT18, CBX5, MKI67, SMG6, NFAT5, RACK1, BRD10, KIF2C, BMPR2, GDE1, RHOD, DDI2, WDHD1, SPTSSB, FLNB,
NR6A1, ZC3HAV1, CENPB, PTK2, TRPS1, CDK12, PTP4A2, ADGRL1, RAB11FIP3, APLP2, PDE6D, RAD21, BID, ERBB4, RHOC, PCSK2, BLM, TNFRSF12A, ADAMTS19, MAGI3, BRCA2, ALG3, TNRC18, HSCB, TUBD1,
SRRM2, RNF169, PPIB, CREBBP, GOLGA4, BCL2L1, FAM193A, GATAD2B, CTBP2, CHN1, RAD9A, PHACTR4, UBR4, RAPH1, STC2, PLCXD3, NHSL1, GNA11, TSC22D1, ZFHX3, HNRNPH1, PDCD6IP, TRAFD1, VIRMA, CHD9,
ESR1, RAD23A, CMTM6, DCDC2, LMX1B, SENP5, COX4I1, SAMD12, STRN3, SLC35D2, ELF2, DENND4C, RBBP4, ZSWIM6, CLN6, PRMT2, ARHGAP35, BSG, RDX, EPB41L1, PACS1, ADGRV1, SPTAN1, ELOVL2, PSMD1,
SRGAP1, ARID2, IGFBP4, ARMC8, SCD, SCARB1, MED12L, TOGARAM1, LURAP1L, ARFGEF1, NRG3, AEBP2, KRT8, TBC1D5, HS2ST1, MACROD2, ZNF217, TRIO, SIPA1L2, MECP2, SERPINA2, DHCR7, ZNF516, HDAC2, BRF1,
CCDC47, POLR2B, CPLANE1, PLXNB2, NAA40, EWSR1, PLXDC2, RNF115, PISD, QRICH1, DENND6A, TAGLN2, PLPP1, MAN1A1, AUTS2, MYH10, ASTN2, FANCA, ANKRD17, GDI2, GPHN, TAOK3, PRKAR2A, FBP1, RDH11,
STYXL1, SLC25A5, FOXN3, RUNDC1, TMED4, NFE2L1, MED13, GATA6, WWOX, PTPRS, ALCAM, KLHDC10, MACF1, ANXA11, RTN3, POTEF, ADCY1, ZNF519, MBOAT7, ZHX3, UBA6, ARHGEF28, EEF1A2, ELL, DYNLL2,
NEDD8, ITGA3, AP4E1, LARGE1, TALDO1, FOXK2, ANKRD12, CYB5B, CC2D1A, UBL4A, SYTL2, WAC, GALNT6, SCAMP3, SLC25A25, CAPN8, TIMP1, SLC4A7, GSPT1, SPATS2, BCAS3, KIAA0513, NRCAM, CHST15, LRPAP1,
ABL1, DIP2C, MSI2, EHMT1, SDF4, TNPO2, PPDPF, SAE1, CLSTN1, NEDD4L, MACO1, NADK, TOM1L2, CENPP, TUBA1B, RAPGEF1, SNTB2, SFXN5, TMEM131, MELK, CUX1, KPNA1, ABCC5, ATXN7, RMND1,
RSU1, LY6E, ZNF431, TNFRSF1A, TENT5B, ZNF75A, KPNB1, MCM8, CAMKMT, EXOC6B, VTI1A, COP1, SF3B1, SMURF2, FDPS, NRP1, CLTC, CCSER1, PTBP1, MAN1B1, BIRC6, NFATC2IP, POLK, HECTD4, ATP2A3,
RTF1, SPATS2L, TSC22D2, GNL3L, KMT2A, CACNG4, PHTF2, ADRM1, CEP152, NPY1R, PDE8A, DLG1, TOPBP1, CLIP1, DCTN1, STAT1, TEX14, SLC6A4, PHGDH, PPM1D, EEIG1, CD63, FAF2, BRAF, NPAS3,
SPIRE1, PCDHB16, DYNC1I1, LUC7L, NRF1, ASAP1, SETD2, UGDH, RPS20, AGO2, CDK13, DRAM1, SLC7A6, GUSB, PCYT1A, CERS2, RGS6, ABCC1, TRAPPC9, BAZ2A, TPD52, PTOV1, KDELR1, RASAL2, CYB561,
STARD13, INSIG1, EP300, FLNA, PHLPP2, STARD10, SEMA5A, PLOD2, PWWP2A, MDM2, INPP4B, CRCP, SLC12A2, SRPK2, MLEC, KMT2C, NME4, H2AC6, AKAP9, ZNF804B, MYH14, NAA50, PSMB7, DTNA

Down-regulated or lower (498):
AACS, ABCA12, ABCA5, ABHD2, ABTB2, ACBD6, ACSL3, ACTN4, ADCY8, ADGRG6, AFF4, AGAP1, AHNAK, AKT1, ALDH6A1, ANKIB1, ANKRD11, ANXA4, APBB2, APPBP2, ARB2A, AREG, ARF4, ARFGEF3, ARID4A,
ARID4B, ARL15, ARSG, ATF7IP, ATP2A2, ATP2B1, ATXN7L1, B4GALT1, BASP1, BAZ2B, BCAS1, BCL2, BMP7, BRCA1, BRIP1, BRWD1, BTBD7, C2CD5, CADM1, CARS2, CBFB, CCDC125, CCDC170, CD9, CDC42BPB,
CEP95, CERS6, CERT1, CFAP44, CHKA, CIZ1, CLIC4, CLOCK, CLSTN2, CMBL, COA1, COL4A5, COX6C, CRADD, CSDE1, CSE1L, CTNNB1, CTNND2, CYBA, CYRIB, DCAF7, DCLK1, DDHD1, DDX27, DDX42,
DDX56, DDX6, DEPTOR, DHRS4L2, DHX57, DIS3L2, DLG5, DNAAF9, DNM1, DPH6, DRC8, DSCAM, DSPP, DST, DSTN, DYNC2H1, ECE1, EEF1B2, EEF2, EEIG2, EGR1, EIF3A, EIF5B, ELAPOR1, ELP2,
ENO1, ENOSF1, ENSA, EPB41L5, EPC2, EPS15L1, ERBB3, ESCO1, ESRP1, ETF1, EVL, FAM120B, FANCC, FANCI, FBXL17, FER, FEZ2, FGF13, FHIP1A, FLOT1, FMN1, FOXO3, FOXP1, FRS2, FTO,
FXYD3, FZR1, GAB2, GALK2, GCC2, GFRA1, GLG1, GLO1, GNA12, GOLGA2, GOLGB1, GPD2, GPRC5A, GREB1, GTF2F2, GTF2IRD1, GTPBP4, H2AJ, H3-3B, HDLBP, HEATR6, HGSNAT, HIBCH, HIF1A, HLA-E,
HMGN1, HNRNPA1, HNRNPA2B1, HNRNPC, HNRNPF, HNRNPU, HSP90B1, HSPD1, ICA1, ICE1, IFI27, IGF1R, IMMP2L, INO80D, INSR, IQANK1, IQCN, IRS1, ITGAV, ITGB4, ITPR3, IVD, JARID2, JMJD1C, JUP,
KAT6B, KAZN, KCNK1, KCNK6, KIAA1671, KIF3B, KLHL5, KMT5B, KRT19, KYNU, LAPTM4A, LARP1, LARP1B, LDLR, LDLRAD4, LGALS3, LITAF, LLGL2, LMNA, LONRF2, LPCAT1, LRIG1, LRRFIP1, MACC1, MAGED2,
MAML2, MAML3, MAP3K14, MAP3K20, MAP3K3, MAP3K9, MAP4K3, MAP4K4, MAP4K5, MAPKAP1, MARCKS, MBNL1, MBTPS1, MCL1, MCM9, MCMBP, MED12, MGAT5, MGMT, MICU1, MIDEAS, MIS18BP1, MKLN1, MLPH, MORF4L1,
MREG, MRPL13, MTDH, MYADM, MYB, MYH9, MYL6, MYO10, MYO16, MYO1E, MYO5A, MYO9A, NALF1, NAP1L1, NBPF11, NCOA2, NCOA3, NCOR2, NEBL, NECAB1, NECTIN2, NFX1, NGLY1, NHP2, NMD3,
NOS1AP, NPEPPS, NR2F2, NR3C1, NR4A1, NRIP1, NSD3, NSMCE2, NT5C2, NT5C3A, NTN1, NUCKS1, NUMA1, ODR4, OGA, OGT, OPA3, OSBPL1A, OSBPL8, PABPC1, PAFAH1B1, PAICS, PAIP2, PARD6B, PATJ,
PBX1, PBX3, PCBP3, PCED1B, PCLO, PCNX2, PCNX4, PDCD4, PDIA3, PDK3, PDLIM5, PFDN4, PFKP, PGR, PHYKPL, PIGL, PIK3CB, PIK3R1, PITPNC1, PKIB, PKP4, POLR2A, PPP2R2A, PPP2R3A, PPP2R5C,
PPP4R3B, PRICKLE2, PRKAG2, PRKRIP1, PRLR, PRPF40A, PRR11, PRRC2B, PSEN1, PSMB1, PTBP3, PTGES3, PUS7, R3HDM1, RAB10, RAB22A, RAB31, RAB33B, RABGAP1L, RABL6, RALGAPA2, RALY, RAP1B, RBM39, RBM47,
RC3H2, RCOR1, RERG, REST, RHEB, RHOBTB3, RNASE12, RNF149, RNGTT, RO60, RPL11, RPL12, RPL13A, RPL15, RPL21, RPL27A, RPL28, RPL29, RPL30, RPL32, RPL35A, RPL36A, RPL37, RPL37A, RPL38,
RPL39, RPL4, RPL7A, RPL7L1, RPL8, RPLP1, RPRD2, RPS12, RPS15A, RPS17, RPS18, RPS2, RPS21, RPS24, RPS27A, RPS3, RPS6, RPS6KA5, RPS7, RPS8, RPSA, RPTOR, RREB1, RUNX1, SAP130,
SASH1, SCD5, SCFD1, SDCCAG8, SEC31A, SEMA3C, SEPTIN9, SERPINA3, SETX, SF3B3, SGCG, SGMS1, SH3BP5, SH3D19, SHLD2, SIDT1, SIK3, SIN3A, SIRT1, SKA2, SLC25A38, SLC37A3, SLC39A6, SLC4A10, SLC7A2,
SLTM, SLX4IP, SMIM14, SMURF1, SNX5, SNX6, SPPL2A, SPPL3, SPRED2, SRP72, SRSF2, STAG2, STAT3, STK24, STK4, STRBP, SUCLG2, SUMF1, SUPT16H, SYAP1, SYNGAP1, SYT1, SYT10, TAF1, TANK,
TAOK1, TASP1, TATDN1, TBCD, TBL1X, TBL1XR1, TCERG1, TENM3, TFDP2, TFF1, THADA, THOC2, TIAM1, TJP1, TLE1, TLK1, TMED10, TMEM120B, TMEM150C, TMEM164, TMEM258, TMEM41A, TMOD3, TMSB10, TNRC6B,
TOB1, TOR1B, TPM4, TPR, TPT1, TRIM33, TRIM56, TTC28, TTC3, UBA2, UBE2E1, UBE2E2, UBE2G1, UBTF, UNK, USP14, USP25, USP3, USP8, USP9X, UTRN, VAPB, VASP, VEZF1, VGLL4,
WEE1, WSB1, XBP1, XPO1, XRCC5, XYLB, XYLT1, YWHAB, YWHAE, YWHAZ, ZFP36L2, ZFP64, ZKSCAN1, ZMYM2, ZMYM4, ZMYND8, ZNF292, ZNF331, ZNF429, ZNF652, ZNF91, ZRANB3, ZZZ3
